BC-08-RC39_0.01uM
Homo sapiens, Harmonizome dataset NIBR DRUG-seq U2OS MoA Box Gene Expression Profiles

Dose=0.01uM, [(2R)-1-methyl-1-(2-phenylethyl)pyrrolidin-1-ium-2-yl]methyl 2-hydroxy-2,2-diphenylacetate, CHRM3 antagonist targeting CHRM3 (Novartis, 11418978)

Link: https://pubchem.ncbi.nlm.nih.gov/compound/11418978
Set type: drug perturbation
Association: gene-drug perturbation associations by differential expression of gene following drug perturbation
Measurement: gene expression by RNA-seq

Increased expression (9):
APRT, RPS4X, LSM7, TRMT112, GNAS, LGALS1, RPLP2, GRID2, FAM86B2

Decreased expression (2):
- ADCY8 (adenylate cyclase 8)
- HEBP2 (heme binding protein 2)
